# Genes Up-Regulated In Ume1 Suppressor Deletion In Htt103Q Yeasts Vs Control Htt25Q Strain GSE18644

Organism: Homo sapiens
Source: Enrichr library HDSigDB Human 2021
Set type: gene signatures collected for Huntington's disease research
Resource: https://www.hdinhd.org/

Genes (157):
ASH2L, RRN3, TIPRL, CAT, NSUN5P2, PGM5, ADIPOR1, DDX18, HSPA1A, ABHD4, TSEN2, SLC25A29, SLC7A11, SCO2, VCPKMT, SLC7A6, ALKBH8, PRKAR2B, SLC25A34, CTH, SLC7A9, SLC35F5, TRMT11, PPAN-P2RY11, RPF2,
SLC25A35, ACSS1, ADI1, YTHDF2, SETX, PPAN, GTF2H2C_2, GPN2, ATG5, BUD23, PRODH2, HECTD2, CWC27, ACSS2, GTF2H2C, GPN1, HACL1, ZNF593, RRP1B, ABCD2, SLC10A7, CIAPIN1, NFX1, SLC5A5, RRP1,
PGM1, NGDN, DDX52, GMIP, NSA2, ORMDL3, CRAT, YRDC, CS, DUS1L, MDH2, PRMT1, TRMT13, UROD, DDX5, PRODH, TRAPPC5, ALDH5A1, NSUN5, GTF2H2, ME1, TTC4, CPS1, ABCB7, ATE1,
MCCC1, SPOUT1, CAMK1G, SLC7A7, RPIA, IMP4, DMC1, DGAT1, NAA20, PLAA, EXOSC5, HIBCH, KTI12, POLR3E, TENT4B, DUS4L, ARG2, SLC7A10, SCO1, LYAR, CAMK1, SURF6, TRMT61A, RRS1, NOM1,
DDX31, SLC25A20, DHX33, PRKAR1B, IMP3, MLH3, RSL24D1, CILK1, GID4, ME2, ORMDL2, ZNF841, RBM19, HSPA8, HSPA1L, EIF4A3, RRN3P2, ARG1, GNL3, DDX3X, ASS1, ABCD1, TSG101, PRMT8, EIF5A2,
ABHD5, DDX3Y, EIF5AL1, DDX51, TENT4A, DDX17, EXOSC2, SLC7A13, RPF1, SLC7A5, CHAT, TRMT44, ZNF267, ORMDL1, SLC7A8, ADIPOR2, HSPA1B, FBP2, NAF1, CTU2, EEF1AKMT2, TGS1, PRKAR2A, EIF5A, MSRA,
HSPA2, CAMKK2, IMMP2L, GNL3L, ZNF836, FBP1, REXO4

Study: GSE18644
